Gene set: Alclofenac
Species: Homo sapiens
Database: Enrichr library LINCS L1000 Chem Pert Consensus Sigs
Set type: genes differentially expressed after treatment with a drug or compound
Resource: https://maayanlab.cloud/sigcom-lincs/#/Download

Up-regulated or higher (244):
TREM1, SMURF2, PDE1A, FBXO3, ARG1, GIMAP4, PDCD10, OLFML3, TIMM22, SAMSN1, PLPBP, MDK, LRRC17, DCK, CLU, CFB, GIMAP6, POLE2, HSBP1, DEFB1, ATP5F1C, PPP2R3C, AK4, HAL, LSM1,
ARMCX2, COPE, UBB, RAB25, RHOB, CXCL12, ALDH1A2, LST1, PPP3CB, ZNF217, RGS10, DPP4, EVI2A, SGCB, IL32, LSM5, SELENOW, TXNIP, RIPK2, ARID5B, TPD52L2, GCA, GPR37, ARHGAP29, EAF2,
PSMA5, UTP14A, TESC, MAP2K5, ANXA3, NUP54, RAI14, LIMCH1, TNNT1, PDGFRL, IPO13, GPX2, PAMR1, HBS1L, PIK3C2B, TF, DAXX, IDO1, MOXD1, EPHX3, CLIC2, HPRT1, TMED7, APOC2, FLNC,
PRKAR2B, GREM1, S100A4, IL6ST, UGCG, GUCY1A1, METTL18, CD69, ZNF395, GSTO1, TMEM14B, CTSH, SLAMF7, POLB, CA12, THBD, TRAPPC3, CLPX, UBE2E1, MT1E, BZW1, CCDC59, CDCA4, CCL20, GLRX3,
BPI, ADAM9, SELENBP1, VASH2, IL1RN, ASH2L, TRIP13, OAS1, ECI2, ARPP19, CALML3, ASF1A, TNFSF4, HPGDS, ALOX5AP, SGMS1, EIF4E, MFAP4, PTGIS, TMEM106B, PECR, S100A9, CXCL10, DIPK1A, CHEK2,
ESR1, PITPNC1, TUBB2A, BIRC5, RGCC, SFN, C1QTNF3, ATF1, SLC44A4, UBE2L6, IL15, FGFR4, TERT, SDC2, PTX3, GCH1, SIVA1, ALB, STXBP2, CCNE2, LCK, ESD, TXNDC9, UROD, RAB11FIP1,
SESN1, KRT1, EDN1, ISG20, HIVEP1, GJA1, ADH5, MRPS16, S100A12, UBE2E3, TMEM45A, CYTIP, CXCL1, CILP, MTRR, ZFPM2, FGG, RNASE1, S100A2, LYPLA1, CXCL14, SERPINI1, TCIM, C3, HLA-DQA1,
GFPT2, CHMP6, LPAR1, TOR4A, AHNAK2, MT1F, LAD1, MRPL13, AFP, BCL2A1, APOBEC3B, PLEKHF2, BTG3, IFIT1, CDC42, COPS4, F2RL1, ETS2, PDLIM1, PSMD10, LYPD3, CXCL8, AGT, PCOLCE, TJP2,
KLK6, EIF4EBP1, UCHL3, NAV3, ERLIN2, TRIM29, TFR2, THBS2, STAM, ATP2C2, IL15RA, PLGRKT, CRABP2, TUBA4A, PRDX2, RAPGEF5, CDKN1B, CLIC5, CXCL2, IFI44, RECK, RUVBL1, NT5E, SKP1, MMP1,
DCUN1D4, EPYC, MAP2K3, SPRY1, ATP2B1, CELF2, BDKRB1, TFPI, CAMK2N1, CGRRF1, SDC1, SERPINB9, PUDP, FGB, PTPRD, CCL2, KRT10, SEC61G, DLK1

Down-regulated or lower (246):
TGFBI HOXB7 TCIRG1 PTGER4 HEPH ABCF1 CDIPT PRPF3 ASCL1 ANO1 IRS2 CCDC92 PTCH1 CALCB VAMP1 TBC1D9B CCL18 KDM7A CD40 ITPRID2 TMEM259 STON1 PNKP EIF5B PTPRZ1
RELB IGFBP5 KAZN CHD4 SUSD6 ITGA6 SLC35E2B POLR3E ATP8A1 KRT14 LUC7L3 ADAM10 PYGB MPPED2 NBPF10 RAB21 LMO3 FADS1 EIF4G1 FOXC1 SLC25A13 STEAP3 TIMP3 CHEK1 ABCC1
CAV2 LRP4 PHKA1 KRAS WDR19 ACSL1 DSE FNBP4 FOSB SCNN1A CES3 HOXC6 AMDHD2 SNRNP70 BRD8 TRIM2 PRR15L CDK5RAP3 NCAM1 RABGAP1 PWWP3A ARGLU1 KCNK3 F13A1 NKX2-2
ST6GALNAC2 LRRC8D CADM1 MYLK PDXDC1 KHDC4 GOLGB1 SLC16A1 AKAP9 KLHL9 DNAJA3 PRSS21 MAPKAPK2 KIF20A PIGB HSD17B11 CHGB INSR GPRC5B REEP1 DKK3 TFF2 P2RY14 JAK1 LEPROTL1
ESYT1 NEK9 KCNJ16 NTRK2 DENND4C COL4A3 EFHC1 LAMA3 HDAC6 RGL2 ABCC3 CUX1 GSTP1 SLIT2 NIPA2 ID4 XYLT1 B4GALT6 SLC35D1 NPIPA1 RABEP2 SCAF11 NUSAP1 RHOBTB3 TRPM4
CLGN CA2 TUT7 SERPINE2 PILRB TENT5A ADAM22 TGFA CD320 GNAI1 SULT1C2 NPIPB3 PLCB3 CBFA2T3 PLCB4 CKB DMD TNS3 FADS2 CHKA BCAP31 ALCAM COL11A1 SRSF1 NMNAT2
GOLGA8A COG7 KCTD5 SOX4 NCOA6 PCSK5 ID1 OGT ATP9A YTHDF1 LGR4 FZD2 GRIA2 CDH2 TPP1 IL18 SNRNP200 LYST GOLM1 CAV1 S100A10 ZBTB35 EFNB2 RBM6 TGFB1
COL4A2 LEF1 HMGN3 MSN TUFM PRAME RUFY1 TMEM135 MAT2A DNM1L UGT8 JAG1 AUTS2 FOCAD SHC1 PAN2 ARHGEF7 STMN2 DYNC1I1 TRIB3 LITAF NOTCH2NLA FNDC3B LUM USP47
CCNL2 CRIP1 ADAM23 SLC26A2 TCTA ADGRE5 KMT5B ATP6V1D NLRP2 CAPN2 MAGEB2 OSBPL10 CCNA1 NR2F2 MATN2 GDE1 CDH3 G0S2 SNAP25 NRCAM NDNF OGFOD3 DDX42 LPIN1 HMGCS2
PNISR SLCO3A1 TM9SF3 FABP4 KIF5C CALCA MLXIP ARHGAP17 ZKSCAN1 ZNF711 SETD5 SNX10 WNT5A HERC2 IGHMBP2 SIDT2 ACADVL WDR7 THSD7A PPFIA1 SULF1
